Organism: Homo sapiens
Source: Harmonizome dataset CM4AI KOLF21J CRISPRi Gene Perturbation Atlas
Set type: gene perturbation
Association: gene-gene perturbation associations by differential expression of gene A following perturbation of gene B
Measurement: gene expression by RNA-seq

Increased expression (244):
USP26, HBA1, PAX7, SLC15A5, FETUB, ASB17, SSTR5, PLXNB3, ADAD2, GIMAP6, REN, APLN, TNFSF15, WDR87, SLC26A9, SERPINA10, SLC46A3, KLRK1, PGAM4, MAGEA2, MUC6, NDST4, TNNI1, RFPL3, FAM221B,
SFTPB, NWD2, NWD1, LOC102724877, ALDH8A1, FGF6, BTBD16, PITX3, GPR179, RP1, TMEM215, ABCA4, ITIH4, TNFRSF4, OR2AJ1, TTLL2, NUDT18, AVP, SLC39A12, MYO1G, TSHZ1, SP9, OR5AN1, AHSG, LRRC8C-DT,
BNC1, PLN, DOK7, OR51M1, IMPG2, ABCA8, GATA1, NDP, MROH5, DYNAP, MGAT4D, MYH8, H4C15, PVALEF, LHFPL7, CATSPERZ, CGB3, PLPP4, LBHD2, H2BC1, GIPC3, HAO2, WDR93, ZAR1L, LRRC73,
PCDHB10, RHOXF2, CAPN14, FOXD1, COX7A1, SYCP1, SIX2, SPMIP11, RNF17, HTR6, EDAR, GAPDHS, STARD6, SAMD11, C9, S100P, RASAL3, C1QTNF1, KLRF1, C1orf162, SCRT2, NR1I3, CHADL, MSANTD1, CABP7,
PLET1, TRADD, ALDH3B2, CCDC27, APBB1IP, MUC16, RGCC, C8orf89, FBXO40, HPX, BPIFB4, CHI3L1, TFAP2A, FNDC1, KCNK3, KRTAP5-11, BRDT, NXNL1, CLDN34, EFCAB9, SERPINB11, FAM135B, CHIT1, IL25, MEPE,
CLEC18A, FKBP1C, CNGB1, TTC24, DRC7, STRC, MB, PCDHAC2, KCNA2, RASA4, TG, CD200R1, GSTA1, PRTN3, BCL2L15, MYH7B, CYTH4, CAPSL, GPR150, DMRTB1, CHRFAM7A, ANKRD33, ADGRF5, ZBED6, CD80,
CALML5, MMP3, GLT6D1, APOL1, ROM1, RUFY4, COL11A2, CACNA2D4, ALAS2, KRT15, TMPRSS12, POU3F3, NUTM2B, TLR2, BHMT, PLPP2, SMAD9, ARG1, C4orf51, NBPF10, NLGN1, CFAP47, PCYOX1L, REPS1, ATP6V0A1,
HOMER2, RASL11A, GID8, CLCNKA, PRR11, LETM1, NR5A2, EML3, MLF2, HSD17B6, SH3RF3, CYP27B1, PSTPIP1, APOA1, IGFBP3, ZFAND3, TMPRSS11E, SFRP5, RPRD1A, TSPYL2, SCAMP4, DPH1, CRYBA1, CACNG3, TNFRSF19,
CTSK, LSAMP, PPP4R4, LATS1, ANKLE2, VCX, EPHX3, LEPROT, EIF2S1, KIF21B, CRTC1, ATP11A, MCF2, METTL5, TMEM266, ARV1, SSH3, FLVCR2, FGFR3, THAP3, SLC16A2, FUS, ENKUR, TCTN2, CAND2,
ZBTB32, TFB2M, TMUB1, ATP5IF1, SLC4A1AP, CYP7B1, SLC39A3, JOSD1, SPACA6, CLVS2, BICD2, MCMBP, UBE2G1, APOL2, WDR70, TBC1D31, PLAGL2, SAMTOR, SLCO4C1

Decreased expression (124):
KLHDC8A FAM178B OR4D1 ASIP ATP2B2 RGPD1 ARHGEF15 AQP3 MINK1 TRPV3 LRRC46 TRIM17 KNG1 PAG1 CFAP54 CYP4Z1 PFKFB1 TSKS GRM2 NRSN1 ADAM20 HIGD1C HPCAL4 TMEM61 AKAP14
MZB1 CMKLR1 SERPINB8 INSL6 TMEM236 MXRA5 CIMAP2 DAO GRIN3B GDA INSYN1 C1orf87 PAH LIMS2 TFPI CHST1 HPS1 OCIAD1 RNF180 CNDP2 TOMM7 WNK2 DACT3 DCLK3 HHAT
PON2 AK3 PPM1B NUP35 NBPF9 DDX27 EPB41L5 ZNF655 NDUFC2 MAK PDE4B FABP5 SATB1 HNRNPR THOC6 MAP10 NPTXR PRPH2 FAN1 SEMA4G SETD5 MRPL50 ARSD DNAI1 MYOZ1
MOB3C GPX2 VSTM2B HECTD1 C6orf47 SLC35B3 ANKRD31 NIPAL1 LUC7L3 ZNF41 FGGY HBS1L RIC1 GPR162 SYCP3 ZNF764 NOP9 FAHD1 ZCCHC18 BRINP2 SMAD5 TMEM154 KLHL36 FBXL19 HELZ2
APEX2 BCLAF3 CYRIA GPALPP1 KATNAL2 THAP6 XKR8 DBF4B TSPAN3 BPGM TRIM34 ANTXR2 NDUFA11 GLRX5 L1TD1 NCKAP1 PAPOLA COPS2 PRRC2C RNMT PACSIN3 MTHFSD PRR5 ZSCAN25

Set: SPIN1
spindlin 1.  (NCBI Entrez Gene Database, 10927)
